GSE57871 6 V 10 VORINOSTAT HUMAN
Homo sapiens, Enrichr library RummaGEO DrugPerturbations 2025

Study: GSE57871
Set type: genes differentially expressed after treatment with a drug or compound
Resource: https://rummageo.com/

Up-regulated or higher (662):
A4GALT, ABHD11, ABHD6, ABTB2, ACSL3, ACTR2, ADAMTS7, AFAP1, AGFG2, AIF1L, AKR1A1, AKTIP, ALAD, ANKMY2, ANKRD33B, ANKRD46, AP3M1, APAF1, APMAP, ARG2, ARHGAP18, ARHGAP9, ARID5B, ARL4A, ARL4C,
ARL4D, ARL6, ARRDC4, ARSK, ASRGL1, ATF3, ATP1B3, ATP5F1B, ATXN1, ATXN1L, ATXN7L3B, AVPI1, AXIN2, B3GALNT2, B3GNT2, BAHD1, BAIAP2, BARD1, BBS12, BCAS4, BCL2, BCL2L11, BCL6, BDH2, BDNF,
BEX2, BMAL1, BRD3OS, BRK1, BRMS1L, BTAF1, BTBD3, C19orf81, C1GALT1, C1orf115, C1orf226, C1orf35, C21orf91, CABLES2, CACTIN, CACUL1, CALD1, CALM3, CAPZA2, CASP7, CASP9, CASZ1, CBFB, CBX4, CBX7,
CCDC110, CCDC112, CCN3, CCNG2, CCNYL1, CD24, CDC37L1, CDC42EP2, CDC42EP3, CDC42SE2, CDCA7L, CDIPT, CDK6, CDKL5, CDKN1C, CDKN2D, CEBPA, CEMIP2, CEP95, CFAP20, CFDP1, CGN, CHD7, CHEK2, CHKA,
CHMP1B, CIRSR, CMSS1, CNEP1R1, COMMD3-BMI1, COX14, COX5B, COX7C, CPSF1, CRIPT, CRTAC1, CSTF2T, CTDP1, CTNNB1, CTTNBP2NL, CXCR4, CYB5B, CYB5R5, CYLD, CYTH1, CYTH3, DAAM1, DACT3, DAPK3, DCTN1,
DCXR, DDAH1, DDHD1, DDX49, DECR1, DIS3, DNAJB5, DNAJC6, DNASE2, DPY19L3, DUSP10, DVL2, DYRK3, ECI2, EEF1D, EFNB2, EHD1, EID1, EIF2S3, ELOF1, EPB41L4B, ERBB3, ESCO2, EXTL2, EXTL3,
F2R, FAM107B, FAM117A, FAM162A, FAM171B, FAM241A, FAM53C, FARP2, FBXO3, FBXW2, FHIP1A, FICD, FKBP5, FNBP1L, FNIP2, FOXN3, FOXO3, FRMD6, FRMD8, FRS2, FYN, FYTTD1, FZD4, G3BP2, GAA,
GAB2, GALT, GAREM2, GCAT, GCNT1, GDPD1, GET1, GFOD1, GFUS, GIT2, GJA3, GKAP1, GMCL1, GMNN, GNA12, GNAI1, GNB1L, GOLGA7, GOLM1, GPAA1, GPATCH11, GPBP1L1, GPS1, GRAMD1A, GRHL1,
GRIN2B, GSKIP, GTF2B, GTF2E1, GTF2E2, GZF1, HCCS, HECA, HEY1, HINFP, HMGCR, HNRNPH2, HPX, HS6ST1, HSBP1, HSDL1, HSPA12B, HYCC1, IDI1, IER5, IFFO2, IFNGR1, IL1RAP, INAFM2, INIP,
INKA2, INSIG1, IRF6, IRGQ, ISYNA1, ITPK1, JARID2, JUND, KBTBD6, KCNMB4, KCNS3, KCTD11, KDM3A, KDM4A, KDM5B, KDSR, KHK, KIAA1958, KIF26A, KLF13, KLHL25, KLHL28, KLHL7, KLHL9, KPNA5,
LACTB, LAGE3, LAP3, LAPTM4A, LCA5, LGR4, LIFR, LITAF, LLGL1, LMTK3, LNX2, LPAR3, LPCAT1, LRIG1, LRPAP1, LRRC40, LRRC58, LRRC8A, LRRC8B, LSM8, LUZP1, M6PR, MAMSTR, MAP1LC3B, MAP2K3,
MAP3K3, MAPK1, MAPK14, MARCHF3, MARCKSL1, MARS2, MBTD1, MC5R, MCCC2, MCOLN2, MED29, MEF2C, MEGF9, METTL14, MFAP3, MFF, MICB, MLEC, MMP15, MOB3B, MOGAT2, MPND, MPP7, MPZL1, MSI2,
MSX2, MTARC1, MTCL3, MTERF1, MTFR1, MTMR14, MTMR3, MTPN, MTSS2, MTURN, MVD, MXI1, MYCBP2, MYCL, MYO1D, MYORG, NATD1, NBEAL2, NCBP2, NCEH1, NCOA3, NCOA4, NDUFA8, NDUFB1, NECTIN2,
NEK2, NEU3, NEURL1B, NFATC2, NFE2L3, NHERF1, NHERF2, NIPA1, NIPAL3, NKIRAS1, NKIRAS2, NKX3-1, NKX6-1, NMT2, NOP9, NPAT, NPPC, NR4A1, NR4A2, NR4A3, NRBP1, NSMF, NUAK2, NUBP2, OCRL,
OGFRL1, OR2A1, ORC4, ORMDL3, OSBPL6, OSER1, OSR2, OTUD1, OTULINL, OXR1, OXSR1, PACSIN2, PAG1, PANX1, PARD6G, PBXIP1, PCBP4, PCDH1, PCYT2, PDGFRL, PDP2, PDPK1, PDZD8, PEBP1, PEDS1,
PELI1, PEPD, PEX16, PGM2L1, PGRMC2, PHETA1, PHF10, PHLPP1, PIGH, PIGM, PIK3R1, PIM2, PIP5K1C, PITHD1, PKP2, PLCB3, PLCG1, PLEKHA7, PLEKHA8, PLXNB2, PNMA2, PODXL, POGLUT2, POLG2, POLR1D,
POLR1F, POLR2J2, POLR2K, POLR3G, PON2, PPA1, PPARD, PPOX, PPP1R37, PRADC1, PREB, PRELID2, PRICKLE1, PRKAB2, PRKAG2, PRPSAP2, PRR13, PRRC1, PRRG1, PRSS23, PSEN1, PSMD13, PSPC1, PTGER4, PTMA,
PTPRU, PURB, PXK, PXYLP1, QKI, RAB11FIP1, RAB11FIP4, RAB13, RAB18, RAB30, RAB3A, RAB3D, RAB8B, RAMAC, RANBP6, RAP2A, RAP2B, RAPGEF5, RASD2, RASL11A, RBMXL1, RBP1, RCAN2, RFNG, RGS10,
RGS16, RGS2, RHBDF2, RHOA, RHOB, RHOU, RHPN2, RIPK4, RMC1, RMND5A, RNASET2, RNF138, RNF152, RNF168, RNF5, RNMT, RORA, RPIA, RPL11, RPL28, RPS6KA5, RPS6KL1, RRM2B, RTL8C, RUBCN,
RWDD4, SACS, SAMTOR, SAP30, SAPCD2, SAR1A, SAR1B, SATB1, SAXO6, SCARB2, SDC4, SEC23A, SECISBP2L, SENP2, SEPHS2, SEPTIN11, SEPTIN2, SERAC1, SERTAD2, SETD3, SF3B5, SGK1, SGPP2, SGTB, SH3RF2,
SHROOM3, SKI, SKIDA1, SLC25A1, SLC25A24, SLC2A14, SLC2A4, SLC30A1, SLC30A3, SLC30A7, SLC31A1, SLC38A12, SLC45A1, SLC66A2, SMAD5, SMIM10L2B, SMIM12, SMOX, SNN, SNPH, SOAT1, SOBP, SOD2, SOWAHB, SOX13,
SPIDR, SPPL2A, SPSB3, SRP14, SRPK2, SRPX, SSX2IP, ST3GAL5, STARD7, STK17A, STMN1, STX11, SUCO, SUOX, SUPT4H1, SYBU, TAB3, TAF10, TANC1, TAOK3, TBC1D2, TBCC, TBCCD1, TBPL1, TENT5A,
TENT5B, TENT5C, TESK2, TEX2, TFAP2C, TFCP2L1, THEMIS2, TINCR, TIPARP, TLE1, TMCC2, TMCC3, TMEM123, TMEM127, TMEM131L, TMEM151A, TMEM183A, TMEM184C, TMEM191C, TMEM203, TMEM255B, TMTC4, TNFAIP8, TNKS2, TOMM34,
TOX4, TPPP, TPRG1L, TPRN, TPST2, TRAFD1, TRAM2, TRIB2, TRIM15, TRIM23, TRIM25, TRIM37, TRIM62, TSEN15, TSEN34, TSFM, TSLIG2, TSLP, TSPAN12, TSPAN33, TSPYL4, TUBB2A, TUBB3, TUFM, TUFT1,
TUG1, TULP3, TXNDC12, TYW2, UAP1L1, UBE2D1, UBP1, UBTD1, UBTD2, UCP2, UEVLD, UNC5B, UNC93B1, UQCRC2, USP37, UTP3, VGLL3, VKORC1, VPS16, WDFY1, WDR47, WDR83, WLS, WNT7B, WRAP53,
YWHAG, ZBTB33, ZBTB42, ZBTB46, ZCCHC14, ZDHHC23, ZFTRAF1, ZFYVE1, ZMAT3, ZNF211, ZNF251, ZNF273, ZNF28, ZNF286A, ZNF324, ZNF394, ZNF425, ZNF45, ZNF480, ZNF488, ZNF503, ZNF516, ZNF567, ZNF620, ZNF669,
ZNF670, ZNF697, ZNF704, ZNF738, ZNF765, ZNF81, ZNF860, ZNG1A, ZNG1B, ZNG1C, ZSCAN16, ZSWIM6

Down-regulated or lower (755):
AAAS, ABCB10, ABCD1, ACADVL, ACER3, ACO2, ACOT11, ACOT13, ACP2, ACSL5, ACTN4, ACTR3, ADAM9, ADCK1, ADCK2, ADGRE5, ADNP, ADRM1, ADTRP, AFF1, AFG1L, AHCTF1, AIDA, AIFM2, AKAP8,
AKIRIN2, ALKBH3, AMZ2, ANAPC13, ANKEF1, ANKFY1, ANKRD11, ANKRD16, ANKRD36C, ANKRD40, ANKRD52, ANO1, ANXA2, ANXA6, ANXA7, AP1G1, AP3D1, AP5M1, AP5S1, APOA2, APOL2, APOOL, ARAF, ARCN1, ARF3,
ARHGAP11A, ARHGDIA, ARHGEF11, ARID1A, ARL5A, ARL6IP6, ARMC5, ARMC7, ARPP19, ASPH, ASXL1, ATE1, ATF7, ATG7, ATL3, ATP13A3, ATP1B1, ATP2A2, ATPSCKMT, ATRAID, ATXN7L2, AURKA, AZIN2, B3GALNT1, B4GALNT1,
B4GALT1, BABAM1, BAG2, BBIP1, BCAP31, BCL2L1, BCL2L12, BCL2L13, BEND3, BICD1, BLOC1S2, BLVRB, BNIP1, BPTF, BRD1, BRF2, BRIX1, BRPF3, BSDC1, BTBD2, BUD13, BYSL, C12orf57, C14orf119, C17orf75,
C5orf34, CALHM2, CALU, CAND1, CAPN1, CAPNS1, CAPZA1, CAPZB, CASP8, CBR3, CCDC12, CCDC124, CCDC43, CCDC9, CCNB3, CCND1, CCNK, CCNP, CCNT1, CCR3, CD151, CD163L1, CD22, CD320, CDC23,
CDC40, CDC42SE1, CDCA3, CDCA5, CDV3, CEBPG, CENPL, CENPN, CERK, CFAP251, CFLAR, CHCHD4, CHMP4C, CHMP6, CHRAC1, CHST14, CHURC1-FNTB, CIAPIN1, CLCF1, CLDND1, CLIC1, CLTC, CMAS, CNOT3, COA6,
COA7, COIL, COL4A1, COL9A3, COPS3, COQ7, COQ9, CORO2B, COX10, COX17, COX18, CPPED1, CPSF2, CREBBP, CRK, CRKL, CRLF3, CSNK1A1, CSNK2A2, CSTPP1, CTCF, CTDSP1, CTPS1, CTSD, CTSL,
CTTN, CUL7, CWC22, CWC25, CYB5D2, CYP4F11, CYP4F2, CYP51A1, CYREN, CYRIB, DAXX, DBF4B, DCAF17, DCBLD2, DCLRE1A, DCP1A, DDI2, DDX24, DDX6, DEDD, DERA, DERL1, DESI2, DGKD, DIAPH3,
DIP2C, DMAC2, DNAAF2, DNAJA2, DNAJA3, DNAJB12, DNTTIP2, DOHH, DOLPP1, DOT1L, DPY19L1, DSC3, DYNC1LI1, E2F6, E2F8, EAF1, ECM1, EEF1A2, EGFL7, EIF1, EIF4E, EIF5, ELP3, ELP4, EPC1,
EPC2, EPS8L1, EREG, ERLEC1, ERVMER34-1, ETNK1, ETV4, EVPL, EZR, FAAP24, FADD, FAF1, FAF2, FAM120A, FAM174C, FAM219A, FAM3C, FBXO4, FBXO7, FBXO9, FHIP2A, FIZ1, FKRP, FOSL1, FTL,
FUBP1, FXYD5, G6PC3, GABARAPL1, GABPB1, GAPDH, GAS6, GCLM, GDNF, GEMIN2, GEMIN4, GFPT1, GGA2, GGPS1, GHDC, GJB3, GJD3, GOSR1, GOT2, GPATCH2L, GPATCH3, GPBP1, GPNMB, GPR107, GRAMD1B,
GSR, GTF3C4, GUCD1, GUSB, HCFC1, HEATR6, HECW1, HIPK1, HMGA1, HMGA2, HMGXB4, HNF1A, HOXA11, HOXA7, HOXB7, HRNR, HSPA4, HSPB8, HSPE1-MOB4, HTATIP2, HUS1, IDE, IER3, IFI27L2, IFIH1,
IFNAR1, IGFBP6, IL15RA, IMPACT, INTS6, IRF2BPL, ISCU, ITFG1, ITGB1BP1, ITPKB, ITPKC, ITPRID2, JKAMP, KAT7, KBTBD2, KCMF1, KCNK3, KCTD20, KDELR1, KDM2A, KDM3B, KEAP1, KIAA1143, KIAA1217, KIF18B,
KIF2A, KIF5B, KLC1, KLHL2, KRT23, KRT7, KRTAP11-1, LARP4, LDLR, LEMD3, LETM2, LGALS8, LGALSL, LIF, LIME1, LRP10, LSM12, LTBP3, MAL2, MAP2K5, MAP4, MAPK12, MAPK6, MAPRE1, MARCHF7,
MARVELD2, MBD4, MBOAT7, MCM7, MCTS1, MCUR1, MDFI, MDM2, MEAK7, MEPCE, MESD, METTL16, METTL9, MFSD11, MICALL1, MIER3, MMACHC, MOB1A, MORF4L1, MORF4L2, MPHOSPH10, MPV17, MRPL49, MRPS23, MRPS30,
MRPS33, MSL1, MSN, MTMR1, MTO1, MTX1, MVB12A, MYDGF, MYG1, MYL12A, MYO5B, MYOM3, NACC1, NAPG, NAT8, NDUFS5, NF1, NFE2L1, NFKBIL1, NFX1, NFXL1, NFYC, NHSL3, NOL9, NRG4,
NSD1, NSFL1C, NSRP1, NSUN4, NT5C1B-RDH14, NT5E, NUDC, NUDCD3, NUDT14, NUP153, NUP50, OAS3, ODR4, OR51B5, ORAI1, ORC3, OSGIN1, OTOF, OTUD4, OVCA2, PAFAH1B1, PANK4, PARN, PARP3, PCBP1,
PCBP2, PCDHB16, PCF11, PCGF2, PCIF1, PCYT1A, PELO, PEX12, PFDN1, PFN2, PGGT1B, PHC2, PHF23, PHKB, PHLDA1, PHLDA2, PHTF1, PIGP, PIP5K1A, PIR, PITPNB, PKM, PLAA, PLIN3, PLTP,
POLA2, POLDIP3, POLE4, POLR3D, POLR3E, POMK, POMT2, POPDC3, PPAN-P2RY11, PPIB, PPIL1, PPP2R2C, PPP2R5A, PPP3R1, PPRC1, PPTC7, PRDM10, PRIM1, PRKAA1, PRPF38B, PRPF4, PRPS1L1, PRR12, PRR19, PRXL2C,
PSMA1, PSMA3, PSMA5, PSMA6, PSMA7, PSMB1, PSMB2, PSMB3, PSMB4, PSMB6, PSMB7, PSMC1, PSMC2, PSMC4, PSMC5, PSMC6, PSMD1, PSMD12, PSMD14, PSMD2, PSMD3, PSMD6, PSME3, PSME4, PTAR1,
PTGES3, PTPN2, PTPN23, PVR, PXDN, PYCR2, QRICH1, RAB11FIP2, RAB1A, RAB23, RAB5A, RAB5C, RAB8A, RABGGTB, RAD23A, RAD23B, RAD50, RAET1E, RAVER1, RBCK1, RBM26, RBM39, RBPJ, RBPMS2, REX1BD,
RFFL, RFK, RFT1, RFX1, RHNO1, RIN3, RNASE7, RNF14, RNF220, RNPEPL1, RPE, RPL26L1, RPN2, RPRD2, RPS24, RTCA, RTF1, RTN4, RTN4RL2, RXYLT1, S100A11, S100A14, SACK1B, SACK1F, SACK1H,
SBF1, SBF2, SCAF11, SCAF4, SDCBP2, SDR42E1, SEC24A, SECISBP2, SEM1, SERBP1, SERPINB8, SF1, SFXN1, SFXN5, SGMS2, SH3TC2, SHC1, SINHCAF, SLC10A7, SLC20A1, SLC35G2, SLC36A4, SLC3A2, SLC41A3, SLC66A1,
SLC6A6, SLC7A11, SLF2, SMARCA1, SMARCAD1, SMC1A, SMG9, SMIM10L1, SMIM13, SMIM3, SMIM44, SMYD5, SNAPC3, SNCG, SNX10, SNX13, SNX6, SNX9, SOCS4, SOCS6, SPATA20, SPCS1, SPOP, SPPL2A, SPRED2,
SQSTM1, SRCAP, SREK1, SRP68, SRPRA, SRRM1, SSR1, STARD3NL, STC2, STK24, STN1, STRN3, SUMO2, SUN2, SUV39H1, SVBP, SWSAP1, SYN1, SYNRG, SYTL3, TACC2, TAF8, TAOK1, TBC1D22B, TBC1D30,
TBK1, TEN1, TESK1, TFG, THG1L, THUMPD1, THUMPD3, TIAL1, TIMM23B, TKFC, TLCD3A, TLE5, TLX3, TM2D1, TM2D3, TM9SF1, TMCO4, TMED1, TMED10, TMED4, TMEM11, TMEM144, TMEM167B, TMEM242, TMEM245,
TMEM33, TMEM50A, TMEM67, TMEM79, TMEM9, TMEM9B, TMT1B, TNFRSF10A, TNFRSF12A, TNFRSF1A, TNPO1, TNRC6B, TOE1, TP53BP1, TPGS2, TRIM33, TRIM47, TRMT10A, TRMT112, TRMT2A, TRPM2, TSLIG3B, TSPAN14, TSPAN8, TSSC4,
TTC39A, TUBGCP3, TXNL1, TYW3, UBE2D4, UBE2Q1, UBE2R2, UBE2Z, UBE3A, UBE3C, UBFD1, UBIAD1, UBQLN1, UBXN4, UFD1, UFM1, UNC13D, UNC50, UNKL, UQCC1, USF3, USP14, USP22, USP32, USP47,
UTP25, UVSSA, VAPA, VCP, VDAC1, VEZT, VMP1, VWA7, WAC, WASF2, WBP2, WDR1, WDR33, WDR36, WDR43, WDR62, WNK1, WNT10B, XBP1, XIAP, XPO6, XTBD1, YARS2, YDJC, YME1L1,
YRDC, YWHAH, YWHAZ, ZBTB1, ZBTB2, ZBTB7B, ZC3H13, ZC3HC1, ZCCHC4, ZCCHC8, ZDHHC5, ZDHHC7, ZDHHC8, ZFHX4, ZFR, ZFX, ZGPAT, ZMYND8, ZNF148, ZNF384, ZNF410, ZNF414, ZNF584, ZNF609, ZNF639,
ZNF688, ZNF689, ZNF787, ZNF827, ZZZ3
